Organism: Homo sapiens
Source: CM4AI KOLF21J CRISPRi Gene Perturbation Atlas, Harmonizome

Up-regulated genes (226):
TLR6, DERPC, ZNF683, RNMT, DHDH, FETUB, CX3CR1, NTM, MUC2, USP50, PRG2, GSTA1, DNAJC5G, ISM2, SLC75A1, POF1B, ZNF365, CTRB1, RNASEH1, SLC13A1, ARRDC3, GPR179, PBOV1, MC5R, P2RX1,
OCM, ACE2, CYP4B1, SERPINB4, DSG3, PTPN22, PADI4, PNOC, TMPRSS7, APOC2, MSMP, TMPRSS11F, GBX2, SLC6A13, GCM1, EFR3B, DPEP2NB, SPAG8, OLAH, PCDH12, VTN, B9D1, EXTL1, NPNT, KLHL6,
SLC10A6, NPBWR1, TRADD, IL1R1, DRC1, PADI6, CMTM2, ADAD2, NT5C1A, GPR12, C3AR1, PCDHA13, LRG1, S1PR2, CXCL13, FADS6, SLC6A20, ETV6, VAV1, BEND2, SLC68A1, WFDC5, NKX2-2, SLC5A9, CXCL16,
NAPSA, IL17RE, ARPP19, ZNF132, LMF1, NPAS4, PGAP6, MLN, APOA1, RSPH14, EZHIP, SLC4A7, IL17B, IL1RN, CLEC1A, INSL6, F9, MKRN2, CD53, NPEPPS, NR1I3, C1orf146, LIMS3, BTC, IL6R,
MS4A18, MYH11, IGIP, BHMT2, UPB1, TMEM88, DUSP10, TRPM6, PCDHGA2, LRRC36, CDHR4, OR51M1, PRR18, C1orf162, CTAGE4, PRDM16, SHOX, TMPRSS13, ANKRD60, UBE2QL1, NIPSNAP3B, CFHR3, AFM, GALR2, RANBP3L,
MMP13, NPC1L1, ADAM18, CD22, SHISA3, EPRS1, MOB3C, SPATA31H1, PSKH2, RGS2, NFYA, ACOT12, OR7A17, CEP250, CFAP97D2, HHIPL2, TM4SF19, TRIM63, CBX8, BCKDHA, ZSCAN18, C5AR2, AADACL4, TAGLN2, TMED1,
KCNJ9, FOSB, FAM3D, GSC2, ITK, SLC6A2, C22orf42, NOS1AP, TWF2, SLC25A2, CRPPA, CFAP276, GREM1, FFAR4, ZCCHC7, ADRB3, CRX, TAS2R13, SPDYE9, IRAG2, SEMA3A, NPIPA8, LGALS14, FGFBP1, NAT2,
CDHR1, SCG2, DPP6, KLK3, IL17F, ARPP21, VWC2L, EVPL, LORICRIN, LANCL3, C2orf69, CD247, PAGE4, NELL1, C3orf22, TM4SF4, PAIP2B, GYS2, AKNAD1, SLC6A4, SPATA31E1, EPGN, COMMD8, RNF39, MYH8,
CSAD, SCN3A, POU2AF2, METAP1D, MB, COXFA4L2, MUSTN1, VTCN1, NUCB2, C8orf88, SLC15A5, MUC22, HBZ, GPRC5A, PLPP3, SPAG6, RIMBP2, DEFB124, TUBAL3, AVP, PKMYT1, CCDC187, CRACDL, CATSPERT, NIBAN3,
LTBP2

Silenced gene: PLD6
